Organism: Homo sapiens
Source: Harmonizome dataset LINCS L1000 CMAP Signatures of Differentially Expressed Genes for Small Molecules
Set type: small molecule perturbation
Association: gene-small molecule associations by differential expression of gene following small molecule perturbation
Measurement: gene expression by L1000 assay

Increased expression (19):
SST 1060P11.3 HSPA2 ID4 BEX4 NR4A2 S100A9 MXRA5 OLFML3 CRISP3 TPD52L1 SERPINB2 SRGN DEFB1 TDO2 CXCL12 NID2 CD24 COL1A1

Decreased expression (11):
- SLC12A2 (solute carrier family 12 member 2)
- FST (follistatin)
- SERPINE1 (serpin family E member 1)
- SYNGR2 (synaptogyrin 2)
- BAG3 (BAG cochaperone 3)
- TLE1 (TLE family member 1, transcriptional corepressor)
- PDGFC (platelet derived growth factor C)
- CANT1 (calcium activated nucleotidase 1)
- H2BC12 (H2B clustered histone 12)
- RPS6KA1 (ribosomal protein S6 kinase A1)
- SNX10 (sorting nexin 10)

Gene list: BRD-K09602097_Forskolin_PC3_6.0_h_10.0_um
